# Anethole trithione_SW1417

Organism: Homo sapiens
Source: Harmonizome dataset Tahoe Therapeutics Tahoe 100M Perturbation Atlas
Set type: drug perturbation
Association: gene-drug perturbation associations by differential expression of gene following drug perturbation
Measurement: gene expression by RNA-seq

Anethole trithione perturbation in SW1417 cell line (Tahoe Therapeutics)

Increased expression (100):
FTL, PTMA, PABPC1, BCL2L1, GAPDH, KRT18, EZR, RPS6, TMSB10, TPT1, NCEH1, STAT1, PPP1R15A, RPS21, RALY, MYH9, DSPP, PTPRN2, NFAT5, SMURF2, MYO1E, RPL19, VCL, ABTB2, CALM2,
KRT8, SLC12A2, MYH14, APLP2, RPL12, RPLP2, RPS3, PMEPA1, HSP90AA1, RPLP1, YWHAB, IFRD1, AGAP1, PLEC, EPCAM, TNFRSF21, RPL35A, YWHAZ, CSNK1A1, TRIO, EIF1, RPLP0, RPS8, MAN1A1, LOC102724023,
RPL37A, CTDSPL, SAMD4A, RPS5, LPP, TJP1, RPS13, SMAD3, EPB41L1, CEMIP, ETV6, AKAP12, IMMP2L, ACTG1, HSPA8, ACTN4, RPS12, EGR1, WWC1, OSBPL10, FNDC3B, HSP90B1, RPL37, NEBL, MACC1,
RPL23, MGAT5, RPL31, RPL35, CUX1, TMSB4X, RPS19, MKI67, B2M, RPL28, FRMD5, CDC42BPA, FAT1, PGK1, ROCK2, SHB, ACTN1, CTBP2, RPL32, ZNFX1, LMO7, EIF2AK2, TBC1D8, RPL8, DCBLD2

Decreased expression (100):
- FTH1 (ferritin heavy chain 1)
- KMT2E (lysine methyltransferase 2E (inactive))
- PCBP2 (poly(rC) binding protein 2)
- UBC (ubiquitin C)
- POTEF (POTE ankyrin domain family member F)
- SEMA3B (semaphorin 3B)
- CCNL1 (cyclin L1)
- USP3 (ubiquitin specific peptidase 3)
- SLC20A1 (solute carrier family 20 member 1)
- PHC3 (polyhomeotic homolog 3)
- TRPC4AP (transient receptor potential cation channel subfamily C member 4 associated protein)
- ARHGAP12 (Rho GTPase activating protein 12)
- TFG (trafficking from ER to golgi regulator)
- RRAS2 (RAS related 2)
- ZNF207 (zinc finger protein 207)
- PELI1 (pellino E3 ubiquitin protein ligase 1)
- MIER1 (MIER1 transcriptional regulator)
- SCD (stearoyl-CoA desaturase)
- TINAGL1 (tubulointerstitial nephritis antigen like 1)
- PLEKHF2 (pleckstrin homology and FYVE domain containing 2)
- SRP54 (signal recognition particle 54)
- ZFP36 (ZFP36 zinc finger CCCH-type)
- NDFIP1 (Nedd4 family interacting protein 1)
- UBA6 (ubiquitin like modifier activating enzyme 6)
- RYK (receptor like tyrosine kinase)
- MTF2 (metal response element binding transcription factor 2)
- SLC25A36 (solute carrier family 25 member 36)
- RASA2 (RAS p21 protein activator 2)
- SMURF1 (SMAD specific E3 ubiquitin protein ligase 1)
- TRA2A (transformer 2 alpha homolog)
- VPS41 (VPS41 subunit of HOPS complex)
- LRRFIP2 (LRR binding FLII interacting protein 2)
- MEF2A (myocyte enhancer factor 2A)
- UGCG (UDP-glucose ceramide glucosyltransferase)
- LMTK2 (lemur tail kinase 2)
- CAPN5 (calpain 5)
- KDM6A (lysine demethylase 6A)
- DHFR (dihydrofolate reductase)
- GPCPD1 (glycerophosphocholine phosphodiesterase 1)
- HMGCS1 (3-hydroxy-3-methylglutaryl-CoA synthase 1)
- PDS5B (PDS5 cohesin associated factor B)
- ACSL3 (acyl-CoA synthetase long chain family member 3)
- NAMPT (nicotinamide phosphoribosyltransferase)
- AMBRA1 (autophagy and beclin 1 regulator 1)
- ALG9 (ALG9 alpha-1,2-mannosyltransferase)
- ARL8B (ARF like GTPase 8B)
- GLS2 (glutaminase 2)
- PSMD14 (proteasome 26S subunit, non-ATPase 14)
- RNASE3 (ribonuclease A family member 3)
- PHKB (phosphorylase kinase regulatory subunit beta)
- VAPA (VAMP associated protein A)
- U2SURP (U2 snRNP associated SURP domain containing)
- NUAK2 (NUAK family kinase 2)
- KCTD3 (potassium channel tetramerization domain containing 3)
- WAC (WW domain containing adaptor with coiled-coil)
- ATP6V1A (ATPase H+ transporting V1 subunit A)
- ARRDC3 (arrestin domain containing 3)
- AZIN1 (antizyme inhibitor 1)
- ZNF654 (zinc finger protein 654)
- RAB22A (RAB22A, member RAS oncogene family)
- ATP11B (ATPase phospholipid transporting 11B (putative))
- TBC1D23 (TBC1 domain family member 23)
- FAR1 (fatty acyl-CoA reductase 1)
- PER1 (period circadian regulator 1)
- HBP1 (HMG-box transcription factor 1)
- JUP (junction plakoglobin)
- RBM25 (RNA binding motif protein 25)
- JAK1 (Janus kinase 1)
- H2AC6 (H2A clustered histone 6)
- PIK3CB (phosphatidylinositol-4,5-bisphosphate 3-kinase catalytic subunit beta)
- NBAS (NBAS subunit of NRZ tethering complex)
- RELCH (RAB11 binding and LisH domain, coiled-coil and HEAT repeat containing)
- RNF145 (ring finger protein 145)
- G2E3 (G2/M-phase specific E3 ubiquitin protein ligase)
- MSMO1 (methylsterol monooxygenase 1)
- NCKAP1 (NCK associated protein 1)
- SDHA (succinate dehydrogenase complex flavoprotein subunit A)
- UBE2D1 (ubiquitin conjugating enzyme E2 D1)
- FAM133B (family with sequence similarity 133 member B)
- BTAF1 (B-TFIID TATA-box binding protein associated factor 1)
- ANKRD13C (ankyrin repeat domain 13C)
- MKLN1 (muskelin 1)
- NEK7 (NIMA related kinase 7)
- BTBD10 (BTB domain containing 10)
- SREBF2 (sterol regulatory element binding transcription factor 2)
- MARCHF7 (membrane associated ring-CH-type finger 7)
- PTEN (phosphatase and tensin homolog)
- LATS1 (large tumor suppressor kinase 1)
- HYCC2 (hyccin PI4KA lipid kinase complex subunit 2)
- HIPK3 (homeodomain interacting protein kinase 3)
- TXNRD1 (thioredoxin reductase 1)
- ELMO2 (engulfment and cell motility 2)
- RYBP (RING1 and YY1 binding protein)
- PATL1 (PAT1 homolog 1, processing body mRNA decay factor)
- FANCL (FA complementation group L)
- MTMR2 (myotubularin related protein 2)
- WHAMM (WASP homolog associated with actin, golgi membranes and microtubules)
- PAQR3 (progestin and adipoQ receptor family member 3)
- PTPN12 (protein tyrosine phosphatase non-receptor type 12)
- PRRC1 (proline rich coiled-coil 1)
